CPC009 A549 24H-BRD-K55844427-10.0
Homo sapiens, Enrichr library LINCS L1000 Chem Pert

Set type: genes differentially expressed after treatment with a drug or compound
Resource: https://clue.io/

Up-regulated or higher (122):
PHKB CLCNKB CSF3R GATA1 PRCP SYTL2 HTR5A ARHGAP33 ZNHIT6 COL1A1 ACSF2 IL16 KIF18B HNRNPAB CLDN7 OR10J1 CYP2E1 OGFOD1 RGS10 HEMK1 HNRNPM PLXNB2 COL8A2 NPC1 NPTN
GNL3L ZWINT RPAIN IGHM EMC7 ASIC2 ADD3 TALDO1 ITGA2B ZXDC CASP6 SNCA IKBKE FOXC2 KERA ALDH3A2 GUCY1B1 ZWILCH NR0B2 FGF8 BCR LMO4 ALOX5AP DPM2 ATF5
IKBKB EZH2 ADCY9 MAB21L1 EN1 CEP76 MAP7D1 IFNGR1 LSM14A NR3C1 TAX1BP1 AKR1B1 BHLHE40 SNX11 HNF4G BRD3OS SOS2 INF2 CRBN IFNA2 PDGFRL PTMA JPT2 ARHGAP19 CHCHD7
NPR1 HUS1 CPD CFH NPRL3 ADCY2 SYK PWP1 ZXDB BRS3 ATXN10 DLEC1 SH3BP5 PCLAF UTP14A UBQLN2 TCP10L3 PKP3 ANP32A NABP1 FBXO11 CDC14A MARS1 ACLY BTF3P11
ARID5B HSPA1L CCL25 LAP3 PID1 ATP11A TAF4 TANC2 C2CD5 C11orf71 AQP1 HSD17B11 ADCYAP1 CCDC30 ITGA8 PCBD1 CBLL1 ARHGAP35 PAX4 HEATR1 TBC1D1 CCKAR

Down-regulated or lower (118):
- ABCC3 (ATP binding cassette subfamily C member 3)
- CHERP (calcium homeostasis endoplasmic reticulum protein)
- TOR1A (torsin family 1 member A)
- ATP6V1D (ATPase H+ transporting V1 subunit D)
- CCNL2 (cyclin L2)
- CLN3 (CLN3 lysosomal/endosomal transmembrane protein, battenin)
- CAPN3 (calpain 3)
- EHMT1 (euchromatic histone lysine methyltransferase 1)
- ANKRD12 (ankyrin repeat domain 12)
- CCL5 (C-C motif chemokine ligand 5)
- ZNF83 (zinc finger protein 83)
- FAM111A (FAM111 trypsin like peptidase A)
- DAAM2 (dishevelled associated activator of morphogenesis 2)
- PTPN13 (protein tyrosine phosphatase non-receptor type 13)
- PPIG (peptidylprolyl isomerase G)
- CCDC92 (coiled-coil domain containing 92)
- CORO1A (coronin 1A)
- ABCG1 (ATP binding cassette subfamily G member 1)
- ENG (endoglin)
- EIF3H (eukaryotic translation initiation factor 3 subunit H)
- CTAG2 (cancer/testis antigen 2)
- PLEKHJ1 (pleckstrin homology domain containing J1)
- STAT5B (signal transducer and activator of transcription 5B)
- CDIP1 (cell death inducing p53 target 1)
- APOA1 (apolipoprotein A1)
- CCT3 (chaperonin containing TCP1 subunit 3)
- ADGRB3 (adhesion G protein-coupled receptor B3)
- ADAM8 (ADAM metallopeptidase domain 8)
- CDC27 (cell division cycle 27)
- SESN1 (sestrin 1)
- CRB1 (crumbs cell polarity complex component 1)
- GYG2 (glycogenin 2)
- UFM1 (ubiquitin fold modifier 1)
- ZNF79 (zinc finger protein 79)
- CHST5 (carbohydrate sulfotransferase 5)
- GAR1 (GAR1 ribonucleoprotein)
- LBR (lamin B receptor)
- GATA3 (GATA binding protein 3)
- BBLN (bublin coiled coil protein)
- EVA1B (eva-1 homolog B)
- SLC35F2 (solute carrier family 35 member F2)
- CHL1 (cell adhesion molecule L1 like)
- C6orf62 (chromosome 6 open reading frame 62)
- TMEM109 (transmembrane protein 109)
- CPNE6 (copine 6)
- ADRA1A (adrenoceptor alpha 1A)
- MAP4K4 (mitogen-activated protein kinase kinase kinase kinase 4)
- CEBPA (CCAAT enhancer binding protein alpha)
- APPBP2 (amyloid beta precursor protein binding protein 2)
- TSPAN3 (tetraspanin 3)
- GUK1 (guanylate kinase 1)
- RAB4A (RAB4A, member RAS oncogene family)
- CD81 (CD81 molecule)
- MAPK13 (mitogen-activated protein kinase 13)
- FMO2 (flavin containing dimethylaniline monoxygenase 2)
- CENPC (centromere protein C)
- DNPH1 (2'-deoxynucleoside 5'-phosphate N-hydrolase 1)
- GMIP (GEM interacting protein)
- ALPL (alkaline phosphatase, biomineralization associated)
- EP300 (EP300 lysine acetyltransferase)
- PPID (peptidylprolyl isomerase D)
- CTR9 (CTR9 component of Paf1/RNA polymerase II complex)
- VAT1 (vesicle amine transport 1)
- GFI1B (growth factor independent 1B transcriptional repressor)
- FBRS (fibrosin)
- ASS1 (argininosuccinate synthase 1)
- ATF7IP (activating transcription factor 7 interacting protein)
- CYB5B (cytochrome b5 type B)
- PGM1 (phosphoglucomutase 1)
- ABLIM1 (actin binding LIM protein 1)
- B3GALT1 (beta-1,3-galactosyltransferase 1)
- CCR10 (C-C motif chemokine receptor 10)
- SNHG20 (small nucleolar RNA host gene 20)
- ADCY2 (adenylate cyclase 2)
- CASP10 (caspase 10)
- NOP14-AS1 (NOP14 antisense RNA 1)
- HAO1 (hydroxyacid oxidase 1)
- FEV (FEV transcription factor, ETS family member)
- BCAT1 (branched chain amino acid transaminase 1)
- APC (APC regulator of Wnt signaling pathway)
- CLSTN1 (calsyntenin 1)
- STAMBP (STAM binding protein)
- ARID1A (AT-rich interaction domain 1A)
- GARS1 (glycyl-tRNA synthetase 1)
- RETREG2 (reticulophagy regulator family member 2)
- ADAM3A (ADAM metallopeptidase domain 3A (pseudogene))
- NGRN (neugrin, neurite outgrowth associated)
- FGF18 (fibroblast growth factor 18)
- DHRS7B (dehydrogenase/reductase 7B)
- SLC1A4 (solute carrier family 1 member 4)
- BRD3 (bromodomain containing 3)
- BABAM2 (BRISC and BRCA1 A complex member 2)
- AANAT (aralkylamine N-acetyltransferase)
- RNH1 (ribonuclease/angiogenin inhibitor 1)
- COIL (coilin)
- NR2E1 (nuclear receptor subfamily 2 group E member 1)
- CDK1 (cyclin dependent kinase 1)
- KIFBP (kinesin family binding protein)
- EMC9 (ER membrane protein complex subunit 9)
- TNFRSF4 (TNF receptor superfamily member 4)
- FOXG1 (forkhead box G1)
- FLAD1 (flavin adenine dinucleotide synthetase 1)
- OXCT1 (3-oxoacid CoA-transferase 1)
- BHMT2 (betaine--homocysteine S-methyltransferase 2)
- ZMIZ1 (zinc finger MIZ-type containing 1)
- AGFG1 (ArfGAP with FG repeats 1)
- CCT7 (chaperonin containing TCP1 subunit 7)
- BID (BH3 interacting domain death agonist)
- AGFG2 (ArfGAP with FG repeats 2)
- ADAM5 (ADAM metallopeptidase domain 5 (pseudogene))
- ESRRA (estrogen related receptor alpha)
- COLEC11 (collectin subfamily member 11)
- AKTIP (AKT interacting protein)
- CASKIN2 (CASK interacting protein 2)
- STX4 (syntaxin 4)
- STK25 (serine/threonine kinase 25)
- PROS1 (protein S)
- NR2C2 (nuclear receptor subfamily 2 group C member 2)
